Organism: Homo sapiens
Source: Harmonizome dataset Tahoe Therapeutics Tahoe 100M Perturbation Atlas
Set type: drug perturbation
Association: gene-drug perturbation associations by differential expression of gene following drug perturbation
Measurement: gene expression by RNA-seq

Increased expression (100):
VIM, MYH9, HSP90AB1, EEF2, SOD2, HIVEP2, HDAC9, HSP90B1, PPP1R15A, PABPC1, APLP2, RPS12, FLNA, RPL19, ZSWIM6, AKAP12, EEF1G, CALR, ZBTB38, IGFN1, LDHA, KCNMA1, EIF1, INTS6, GOLGB1,
RPL7, HNRNPA1, HLA-E, SFTPA2, MT2A, LOXL2, SPTBN1, SOX9, LAMC1, RPS4X, VEGFA, HLA-A, CANX, EEF1A1, HSPA5, BNIP3, ITGA2, RPS8, MYO10, MCL1, PPP1R18, RPS3, SQSTM1, SPTAN1, RPL37A,
NFE2L1, SIPA1L1, PLIN2, P4HB, PHLDA1, TNFAIP3, ZMIZ1, ABTB2, STC2, HUWE1, CEP250, ARHGEF2, ASPH, PGM3, RPL4, APP, RPL23, HSP90AA1, RPS17, RPL13A, SLC2A1, RPS25, SVIL, LASP1, DDIT4,
PCBP2, RACK1, TUT7, RBCK1, BRD2, RPL11, CDH13, WWTR1, EIF2S3, HSPA9, ENO1, PRKAR1A, RPS20, SND1, BACE2, C6orf62, SHB, IARS1, RFX3, STC1, PMEPA1, NFATC2, SLC2A3, NR3C1, RPL5

Decreased expression (100):
FRMD4A, NAMPT, ELL2, ZMYND8, MARCKS, DST, FNDC3B, DCBLD2, UGCG, GLIS3, BICC1, RTN4, IER3, ZNF292, PDE10A, TENT5A, COL1A1, ABCA1, CADM1, TANC2, IQCJ-SCHIP1, HIF1A, THBS1, GAPDH, SCD,
EDIL3, SPARC, IFIT3, VCAN, TNS3, WSB1, ITGB1, DLG1, ATP13A3, RAI14, GRIN2A, PHLDB2, EXT1, PHF21A, MYOF, SBF2, UBE2E2, RBM39, VMP1, FRMD5, MAML2, GNAS, AHNAK, IMMP2L, NPEPPS,
BASP1, PAPPA, DIAPH2, TMSB10, BRWD3, TFPI, KLF7, FN1, CTSD, VCL, TENM2, QKI, STAT1, TRIO, THOC2, COL1A2, IFIT2, OSMR, HLA-B, SDK1, LRRC7, PNISR, JMJD1C, IFI16, AKT3,
CCNL1, PTMA, PTPRK, NUCKS1, NF1, SLC35F3, PRR16, PTBP3, FBXO32, RIGI, ZFAND3, P4HA2, ATRX, SFRP1, MYCBP2, WTAP, RBPJ, CD2AP, RUNX2, SMYD3, BNC2, TXNRD1, MAP4, NAV1, PNRC1

Set: Dabrafenib_SNU-423
Dabrafenib perturbation in SNU-423 cell line (Tahoe Therapeutics)
